# SAP30

Organism: Homo sapiens
Source: Harmonizome dataset CM4AI KOLF21J CRISPRi Gene Perturbation Atlas
Set type: gene perturbation
Association: gene-gene perturbation associations by differential expression of gene A following perturbation of gene B
Measurement: gene expression by RNA-seq

Sin3A-associated protein, 30kDa. Histone acetylation plays a key role in the regulation of eukaryotic gene expression. Histone acetylation and deacetylation are catalyzed by multisubunit complexes. The protein encoded by this gene is a component of the histone deacetylase complex, which includes SIN3, SAP18, HDAC1, HDAC2, RbAp46, RbAp48, and other polypeptides. This complex is active in deacetylating core histone octamers, but inactive in deacetylating nucleosomal histones. A pseudogene of this gene is located on chromosome 3. [provided by RefSeq, Jul 2008] (NCBI Entrez Gene Database, 8819)

Increased expression (243):
GRXCR1, CELF6, PRELP, DNASE1L2, MUC6, DPEP2, TOMM20L, CCNB3, PAX3, LILRB5, SCNN1G, KLRK1, SCN2B, CYP26C1, FAM153A, SLC22A16, PDILT, TSSK4, XPNPEP2, CCDC116, FAM187B, SOX1, RASL10A, MUSK, GABRA6,
CLCN1, SP6, RPEL1, HMX1, C2orf78, C6orf89, PNLDC1, SPAG8, CCDC89, FAM81B, PRDM12, TAS2R19, FHL5, ADGB, TRPV5, PCDH8, TDRD6, IGFL3, NPIPA8, RFX6, HBZ, IL2RA, TPH1, CPNE6, CIMIP4,
CCN5, MYOCOS, TMEM275, C3AR1, ROPN1L, GPX6, LTB4R2, TRAPPC3L, VN1R1, ACER1, CIROP, H2BC3, PRR20G, TEX50, C17orf113, MDFIC2, C20orf204, CENPVL2, SMIM31, CFAP206, SPDYE9, H2AP, SIM1, RHCG, OR10AG1,
TAS1R1, NR0B1, TCF23, PIWIL3, FAP, NHLRC1, DMBX1, CLIP4, CLEC3B, WNT9B, PCDHGC5, PKD2L1, SLC2A2, NEURL3, IFIT1B, TREX2, OR51M1, GATA2, GATA6, MLANA, MS4A3, DEFB1, NUPR1, ACOX1, HTR1B,
PDZRN4, IL17REL, CPO, GSTA2, GSTA1, TP63, PRSS38, PRSS54, CA5A, LHX2, ACSM4, RGS8, CLIC3, MR1, PCDHGA4, WNT7A, LAIR1, AGXT2, TEKT5, FBXO40, EGR2, ZFP92, NOX1, GLOD5, SAMD7,
ITGB7, SPMAP1, EXTL1, CYP2D6, ALOX5AP, SOX30, KCNA7, IL37, LMX1A, CLEC18A, ZNF534, SLC36A2, TGM1, MSLN, SYCE1, CCDC78, POTEF, ZNF648, SLC40A1, LY6G6C, ICAM4, C5orf46, OR56B4, C5AR2, SCN3A,
PDK4, FOXP3, NLGN1, SLC52A1, TAFA3, SEMA3G, GK5, MATCAP2, IGFBP6, ZNF530, STXBP5L, GHR, ANKRA2, FBN1, ANKRD36, MIDEAS, HIF3A, CWC15, PPP1R12B, ZNF582, ANAPC5, PITRM1, IFT57, SLC39A4, CTSF,
VWA3A, PDCL2, RALGAPA2, RAB39B, PGM2L1, SMC6, SNRPG, MCPH1, PDIA3, SLC35F3, TMPRSS4, TRAPPC2B, AGT, RSPH4A, MICOS10, CLK3, RB1, FXN, ARHGAP19, PRKG1, MFAP3, ALKBH8, BORCS6, AAAS, KLRG2,
CSPG5, MED26, TAX1BP1, FAT2, PLA2G12A, OSTC, SYBU, CRYBG1, DPH5, MXD1, ARL15, MAPDA, ATXN7, STX10, EBNA1BP2, THUMPD1, RER1, SSH2, DLGAP5, MINDY4, ESCO1, HAUS7, ARK2C, NYNRIN, LCA5L,
MST1R, PSMD7, SACK1A, FAM43B, ALDH1L1, PPIH, ADAM8, LGALS7B, SEL1L2, SV2B, TUBB3, NKTR, SMIM13, GAL3ST1, EPS8, KLHL17, TTK, BRINP1

Decreased expression (137):
ARRDC2 SHISAL2A SCUBE3 TFDP1 FHL1 PHF21B KCTD16 LIMCH1 C1QTNF1 LIPT2-AS1 TMEM220 UPK2 TTLL3 FBXW10B CLNK ASCL5 GALNT9 IRX4 KRTAP13-4 ZNF460 ACSM1 CKM PRR22 OR10A6 SLC25A41
ADRB2 GPR20 ADGRE3 TNFRSF9 ERVFRD-1 ENPP3 PTK6 VCX TMC8 HBA2 CPZ GTF2A1L VEGFD DRD2 MAJIN RNF227 H4C12 COX7B2 CHRNA1 CFI LOC124903233 CSF1R PCDHAC1 FMO3 ITPRID1
ASAP1 RIMKLB RPUSD4 NELFA CARMIL2 TNFRSF1B ABCG2 CAVIN4 CGNL1 GRM4 EML3 AGPAT3 SLC2A3 RND1 SLC37A2 LCK GCNT4 DNAJB7 ZFAND6 GNAS MSTO1 LRRC41 HNRNPA1L2 C1orf21 NCLN
EIF3K AUH RUNX1T1 GRAMD1C LPP POP5 NCOA2 ID1 ECI1 ZNF48 NIPSNAP3B MAFA WASHC3 ZNF717 SP4 PTPN9 ADRA1D MYO7A GCKR HYAL3 HAPLN3 DNAJB1 DGAT2 DSC2 AURKC
RFXANK FBXO30 PSIP1 UNC119 EXOSC7 PLAGL2 ZNF771 TCOF1 RAB11FIP5 PKP4 DNMBP TTC14 NIPAL1 ALPK1 SGCE POLG2 HSD17B1 HSD11B1L CCDC107 GPR183 TM7SF3 SPIRE1 PCDHGA1 DNAJB14 LHFPL2
KIRREL1 TLE1 TLE4 IL6ST-DT C17orf107 SERPINH1 PEAK1 KDSR OGFR GOLGA5 KCNJ14 NDUFB9
